Screen: cancer cell response to anti-PD-1 immunotherapy in KP-Cas9-Clone 7, Anti–PD-1
Species: Mus musculus
Database: BioGRID ORCS
Cells: KP-Cas9-Clone 7 (Lung Cancer Cell Line)
Setup: Implantation to Mouse Model, 24 Days, Anti–PD-1
Phenotype: tumorigenicity
Library: Targeted epigenetic regulator library  (Wong, 2019) (CRISPRn, knockout, Cas9)
Format: in vivo, phenotype screen
Genes scored: 727
Analysis: MaGeCK
Hit criterion: Score.2 (p-Value) < 0.05 OR Score.4 (p-Value) < 0.05
Study: Li F (2019), PMID 31744829

Hits (74):
- Ctnnb1 (catenin beta 1): MaGeCK Score 0.000418
- Tdrkh (tudor and KH domain containing protein): MaGeCK Score 0.000598
- Smarca1 (SNF2 related chromatin remodeling ATPase 1): MaGeCK Score 0.000801
- Asf1a (anti-silencing function 1A histone chaperone): MaGeCK Score 0.000805
- Cdc5l (cell division cycle 5-like): MaGeCK Score 0.00109
- Ctcf (CCCTC-binding factor): MaGeCK Score 0.00184
- Baz2b (bromodomain adjacent to zinc finger domain, 2B): MaGeCK Score 0.00197
- Ncor2 (nuclear receptor co-repressor 2): MaGeCK Score 0.00211
- Uhrf2 (ubiquitin-like, containing PHD and RING finger domains 2): MaGeCK Score 0.00214
- Kdm5a (lysine demethylase 5A): MaGeCK Score 0.00225
- Klrk1 (killer cell lectin-like receptor subfamily K, member 1): MaGeCK Score 0.00254
- Mta3 (metastasis associated 3): MaGeCK Score 0.00331
- Smc3 (structural maintenance of chromosomes 3): MaGeCK Score 0.00342
- Taf1 (TATA-box binding protein associated factor 1): MaGeCK Score 0.00356
- Lgals9 (lectin, galactose binding, soluble 9): MaGeCK Score 0.00376
- Alkbh3 (alkB homolog 3, alpha-ketoglutarate-dependent dioxygenase): MaGeCK Score 0.00457
- Phf8 (PHD finger protein 8): MaGeCK Score 0.00467
- Psma3 (proteasome subunit alpha 3): MaGeCK Score 0.0048
- Hdac10 (histone deacetylase 10): MaGeCK Score 0.00501
- H2-DMa (histocompatibility 2, class II, locus DMa): MaGeCK Score 0.00536
- Pten (phosphatase and tensin homolog): MaGeCK Score 0.00544
- Mapk3 (mitogen-activated protein kinase 3): MaGeCK Score 0.00553
- Hemk1 (HemK methyltransferase family member 1): MaGeCK Score 0.00573
- Bahd1 (bromo adjacent homology domain containing 1): MaGeCK Score 0.00633
- Mta2 (metastasis-associated gene family, member 2): MaGeCK Score 0.00669
- Ruvbl1 (RuvB-like AAA ATPase 1): MaGeCK Score 0.00691
- Hif1a (hypoxia inducible factor 1, alpha subunit): MaGeCK Score 0.00717
- Dnmt3b (DNA methyltransferase 3B): MaGeCK Score 0.00719
- Tsc1 (TSC complex subunit 1): MaGeCK Score 0.00728
- H2-M3 (histocompatibility 2, M region locus 3): MaGeCK Score 0.00763
- Rnase12 (ribonuclease, RNase A family, 12 (non-active)): MaGeCK Score 0.0078
- Atad2b (ATPase family, AAA domain containing 2B): MaGeCK Score 0.00798
- Pax5 (paired box 5): MaGeCK Score 0.00806
- Eng (endoglin): MaGeCK Score 0.00843
- Grhl1 (grainyhead like transcription factor 1): MaGeCK Score 0.00907
- Kdm4d (lysine (K)-specific demethylase 4D): MaGeCK Score 0.00984
- Ing3 (inhibitor of growth family, member 3): MaGeCK Score 0.0105
- Rab33b (RAB33B, member RAS oncogene family): MaGeCK Score 0.0348
- Tinagl1 (tubulointerstitial nephritis antigen-like 1): MaGeCK Score 0.0363
- Sirt1 (sirtuin 1): MaGeCK Score 0.0438
- Relb (Relb proto-oncogene, NFKB subunit): MaGeCK Score 0.0645
- Setd5 (SET domain containing 5): MaGeCK Score 0.0749
- Ash1l (ASH1 like histone lysine methyltransferase): MaGeCK Score 0.0845
- Kras (Kras proto-oncogene, GTPase): MaGeCK Score 0.0925
- Prkab2 (protein kinase, AMP-activated, beta 2 non-catalytic subunit): MaGeCK Score 0.102
- Dicer1 (dicer 1, ribonuclease type III): MaGeCK Score 0.154
- Arid2 (AT-rich interaction domain 2): MaGeCK Score 0.168
- Nap1l3 (nucleosome assembly protein 1-like 3): MaGeCK Score 0.178
- Il12a (interleukin 12a): MaGeCK Score 0.212
- Msl3 (MSL complex subunit 3): MaGeCK Score 0.221
- H2-T25 (histocompatibility-2, T region locus 25): MaGeCK Score 0.254
- Cxcr4 (C-X-C motif chemokine receptor 4): MaGeCK Score 0.266
- Ash2l (ASH2 like histone lysine methyltransferase complex subunit): MaGeCK Score 0.293
- Hltf (helicase-like transcription factor): MaGeCK Score 0.311
- Phf11d (PHD finger protein 11D): MaGeCK Score 0.32
- Psmb8 (proteasome (prosome, macropain) subunit, beta type 8 (large multifunctional peptidase 7)): MaGeCK Score 0.374
- Ltbr (lymphotoxin B receptor): MaGeCK Score 0.442
- Btg3 (BTG anti-proliferation factor 3): MaGeCK Score 0.505
- Smndc1 (survival motor neuron domain containing 1): MaGeCK Score 0.507
- Rb1 (RB transcriptional corepressor 1): MaGeCK Score 0.513
- Taf8 (TATA-box binding protein associated factor 8): MaGeCK Score 0.533
- Tada1 (transcriptional adaptor 1): MaGeCK Score 0.59
- Ints12 (integrator complex subunit 12): MaGeCK Score 0.592
- Apc (APC, WNT signaling pathway regulator): MaGeCK Score 0.618
- Smarcb1 (SWI/SNF related BAF chromatin remodeling complex subunit B1): MaGeCK Score 0.651
- Tap2 (transporter 2, ATP-binding cassette, sub-family B (MDR/TAP)): MaGeCK Score 0.692
- Tnfsf9 (tumor necrosis factor (ligand) superfamily, member 9): MaGeCK Score 0.696
- Trim28 (tripartite motif-containing 28): MaGeCK Score 0.727
- Rcor2 (REST corepressor 2): MaGeCK Score 0.78
- Stat1 (signal transducer and activator of transcription 1): MaGeCK Score 0.798
- Rnf40 (ring finger protein 40): MaGeCK Score 0.843
- Cbx6 (chromobox 6): MaGeCK Score 0.906
- Phc2 (polyhomeotic 2): MaGeCK Score 0.938
- Jak2 (Janus kinase 2): MaGeCK Score 0.986
